Organism: Homo sapiens
Source: Harmonizome dataset CMAP Signatures of Differentially Expressed Genes for Small Molecules
Set type: small molecule perturbation
Association: gene-small molecule associations by differential expression of gene following small molecule perturbation
Measurement: gene expression by microarray

Increased expression (99):
CALCR, OR7E156P, PKP2, ERG28, SERPINE1, RORA, PML, CEP295, HTR4, NXF2, EDA, SLC2A5, ACVR1B, BRME1, XIAP, XIST, PCM1, CELA3A, ACRV1, KHDRBS3, ZNF304, CACNB1, CNTN1, ELOVL5, GGT1,
CACNA1G, FFAR2, EPM2A, NFIB, WDFY3, PHF2, IGLL3P, TIMP3, LSP1, APOBEC3C, AFDN, ACKR5, CYP1B1, KIAA1654, RAB40C, SLC24A1, KRT8, ANGEL2, H4C1, ITGAM, RPS4Y1, PXDC1, MMP11, SRSF5, LOXL3,
CYP2W1, OR10H1, CEBPD, SERPINA7, CHRD, CCL13, GLYR1, SCAND2P, MAP1LC3C, MAOA, MRPL41, IL11, IL21, CDC25C, ROBO3, SYP, GRIK5, CYP2D6, SVEP1, CACNA1I, KLRD1, FNDC11, RAPGEF5, ISL1, MAPKAPK2,
MCTP1, MMP13, CEACAM5, KCNJ5, GNA14, TJAP1, POLR2J4, COL4A2, DNAJC24, PDLIM5, RPS6KA2, TMPRSS4, IRF2, ACACB, ERO1B, SPPL2B, CD79B, H4C5, IZUMO4, KRT83, WASL, DUSP4, SLC34A2, NNAT

Decreased expression (96):
- ACBD4 (acyl-CoA binding domain containing 4)
- AFAP1 (actin filament associated protein 1)
- AGMAT (agmatinase (putative))
- AKR1B1 (aldo-keto reductase family 1 member B)
- ALOX15 (arachidonate 15-lipoxygenase)
- BCO1 (beta-carotene oxygenase 1)
- BIRC7 (baculoviral IAP repeat containing 7)
- C3 (complement C3)
- C5AR1 (complement C5a receptor 1)
- C8orf44 (chromosome 8 putative open reading frame 44)
- CACNA1H (calcium voltage-gated channel subunit alpha1 H)
- CBL (Cbl proto-oncogene)
- CCDC69 (coiled-coil domain containing 69)
- CD3D (CD3 delta subunit of T-cell receptor complex)
- CD83 (CD83 molecule)
- CGA (glycoprotein hormones, alpha polypeptide)
- CHRM3 (cholinergic receptor muscarinic 3)
- CNR2 (cannabinoid receptor 2)
- CRLF1 (cytokine receptor like factor 1)
- CRYBB2P1 (crystallin beta B2 pseudogene 1)
- CYP26A1 (cytochrome P450 family 26 subfamily A member 1)
- CYP2B7P (cytochrome P450 family 2 subfamily B member 7, pseudogene)
- DEPDC5 (DEP domain containing 5, GATOR1 subcomplex subunit)
- DMTN (dematin actin binding protein)
- DUSP8 (dual specificity phosphatase 8)
- ECE1 (endothelin converting enzyme 1)
- EMP3 (epithelial membrane protein 3 (MAM blood group))
- FAM120C (family with sequence similarity 120 member C)
- FBXW4P1 (F-box and WD repeat domain containing 4 pseudogene 1)
- FLJ22184
- FMOD (fibromodulin)
- GABBR1 (gamma-aminobutyric acid type B receptor subunit 1)
- GCNT2 (glucosaminyl (N-acetyl) transferase 2 (I blood group))
- GNB1L (G protein subunit beta 1 like)
- GPR157 (G protein-coupled receptor 157)
- HDAC5 (histone deacetylase 5)
- HOXC4 (homeobox C4)
- HOXC5 (homeobox C5)
- HS3ST3A1 (heparan sulfate-glucosamine 3-sulfotransferase 3A1)
- HSD17B14 (hydroxysteroid 17-beta dehydrogenase 14)
- HTR1E (5-hydroxytryptamine receptor 1E)
- IDI2-AS1 (IDI2 antisense RNA 1)
- IGFBP6 (insulin like growth factor binding protein 6)
- ITM2C (integral membrane protein 2C)
- KCNS1 (potassium voltage-gated channel modifier subfamily S member 1)
- KLK8 (kallikrein related peptidase 8)
- KRT15 (keratin 15)
- LIF (LIF interleukin 6 family cytokine)
- LINC03124 (long independently transcribed non-coding RNA 3124)
- LRP2 (LDL receptor related protein 2)
- LZTS3 (leucine zipper tumor suppressor family member 3)
- MAP2 (microtubule associated protein 2)
- MAP4K2 (mitogen-activated protein kinase kinase kinase kinase 2)
- MEFV (MEFV innate immunity regulator, pyrin)
- MFGE8 (milk fat globule EGF and factor V/VIII domain containing)
- MMP17 (matrix metallopeptidase 17)
- MMP2 (matrix metallopeptidase 2)
- MPP3 (MAGUK p55 scaffold protein 3)
- NFKBIL1 (NFKB inhibitor like 1)
- NKX3-2 (NK3 homeobox 2)
- NPY5R (neuropeptide Y receptor Y5)
- NUDT18 (nudix hydrolase 18)
- PARP16 (poly(ADP-ribose) polymerase family member 16)
- PITPNM1 (phosphatidylinositol transfer protein membrane associated 1)
- PITX2 (paired like homeodomain 2)
- PLCD1 (phospholipase C delta 1)
- PLEKHG6 (pleckstrin homology and RhoGEF domain containing G6)
- PPARG (peroxisome proliferator activated receptor gamma)
- PRSS53 (serine protease 53)
- RAB30 (RAB30, member RAS oncogene family)
- RAB3A (RAB3A, member RAS oncogene family)
- RFNG (RFNG O-fucosylpeptide 3-beta-N-acetylglucosaminyltransferase)
- RNF39 (ring finger protein 39)
- RPAP2 (RNA polymerase II associated protein 2)
- SAMHD1 (SAM and HD domain containing deoxynucleoside triphosphate triphosphohydrolase 1)
- SECTM1 (secreted and transmembrane 1)
- SLC22A4 (solute carrier family 22 member 4)
- SLC7A9 (solute carrier family 7 member 9)
- SMARCD3 (SWI/SNF related BAF chromatin remodeling complex subunit D3)
- SNTA1 (syntrophin alpha 1)
- SPTBN2 (spectrin beta, non-erythrocytic 2)
- STARD3 (StAR related lipid transfer domain containing 3)
- STARD5 (StAR related lipid transfer domain containing 5)
- TESC (tescalcin)
- TFF2 (trefoil factor 2)
- TGFB3 (transforming growth factor beta 3)
- THNSL2 (threonine synthase like 2)
- TUBA3C (tubulin alpha 3c)
- USP5 (ubiquitin specific peptidase 5)
- VIPR1 (vasoactive intestinal peptide receptor 1)
- WFDC2 (WAP four-disulfide core domain 2)
- ZNF137P (zinc finger protein 137, pseudogene)
- ZNF254 (zinc finger protein 254)
- ZNF350 (zinc finger protein 350)
- ZNF428 (zinc finger protein 428)
- ZNF446 (zinc finger protein 446)

Gene list: nialamide-3871
